Gene list: BRD-K53772256
Species: Homo sapiens
Database: Harmonizome dataset LINCS L1000 CMAP Chemical Perturbation Consensus Signatures
Set type: small molecule perturbation
Association: gene-small molecule associations by differential expression of gene following small molecule perturbation
Measurement: gene expression by L1000 assay

Increased expression (256):
PIK3C2B, CHD4, CSNK2A2, TAAR5, HTATSF1, BRD2, PSG4, PEX2, USP14, LAMP3, PTPN6, SIRT6, SFTPC, DNAI1, TCP10L, NCR2, DIPK2B, MAP4K1, DNAH2, IFIT3, CLEC1B, INCENP, MXD3, ABCA3, IL19,
IL17RA, PSG7, PTPN1, SLC46A3, INHBC, ASF1B, BRD7, DNAH6, PPP6R1, DAPP1, BAZ2A, LGALS9, C7, CHST4, SEC62, KCNJ14, PTGS1, IFIH1, CEP250, SMCP, C6, CD81, ETV5, OR2S2, FMO4,
HAUS2, VWA5A, NIPAL2, MX1, C4BPA, TMEM53, GH2, MYB, MAPK13, INO80D, MED1, TBC1D2B, IFIT1, AMH, LYVE1, BLTP2, MT4, IL6R, AIFM1, CHD2, CEP131, PPIG, TMEM143, FDXR, GPER1,
PODNL1, ZNF611, CLN8, BLMH, ZBTB44, GRM4, QPRT, DENND1C, RIMBP2, ZNF160, ZNF286A, LMTK2, TAOK1, TTC39A, SHBG, CEP57, ANKRD11, MFSD11, OAS2, SLC26A6, FBXW12, KIFC1, AAAS, CXXC1, SFTPD,
UCP2, SLC38A1, SCAMP2, PRRG4, FGF23, HPS1, SIL1, SSTR3, ZNF446, LDB1, SPIB, CHST5, PAPSS2, IFI27, SAP18, OAS3, PUM1, HOXD1, ALPK1, KMT2A, ADH1B, UBQLN4, SYNGR2, TSHB, RUNDC3A,
MGP, DNAH3, LRRC36, MRAP, PRRC1, FRMD4A, FAXDC2, ZNF337, SUGP1, OR2C1, TSHZ2, ZNF264, PDPR, CFAP70, ANKHD1, TRIM26, GADD45B, MYDGF, ERN2, GPRIN2, ZNF665, LMAN2, MOGAT2, HERC6, FAM153A,
BLK, PRR11, ASRGL1, CETP, GPX4, OR3A3, SLC67A1-AS, JAK3, FCHO1, LINC00623, HSF1, OASL, UBXN7, PAQR6, CNR2, FLRT1, SCD, PRRC2A, TNK2, CES3, MICAL1, SMARCD2, TSGA10, KIF3B, TNRC6B,
USH1C, ZNF224, GOLIM4, HOXB5, RSAD2, GPR143, PDE6G, CETN1, IL2RG, GGNBP2, SLC5A5, SUZ12, PECR, ENGASE, WT1-AS, XRCC3, MKNK2, NFAT5, TYK2, LINC00652, CTR9, PRKD2, SART1, HERC5, GPR137,
ALDOA, ATP5IF1, CYP1A2, GLG1, PGLYRP4, WNK1, OAZ2, ZNF221, ST6GALNAC2, PTK2B, AATF, IL1RAPL2, TARS2, ITGA9, FOXN2, SH2B2, VCP, PRORP, OR10H3, PRODH, TMEM140, GSTA3, ILKAP, UVRAG, LUZP4,
IK, CNNM2, PRG3, RIGI, SCN10A, PRR14, POLR1B, ADCYAP1R1, RNF43, TRPC6, SEL1L3, MAP4, MLEC, ZFC3H1, AVPR1B, KATNA1, CDK5RAP1, PSMD3, MATN1, SDHAP1, TCTN2, SQSTM1, CLEC4M, ABCA12, ADAM28,
F2RL2, GPR107, CKAP5, SNX19, ASCL3, TCP11

Decreased expression (302):
LYPD3, ZNF518A, PDS5B, PPP4R3B, RRP15, ANAPC13, FZD7, TRPC1, KLHL23, TMA16, PCNX4, NCKAP1, CHMP3, SOCS5, TRDMT1, DCAF17, SLC25A13, NAA50, SRSF3, CASD1, EIF4E, INTS3, ZNF37BP, RIT2, GPN1,
ARHGAP12, PAK1IP1, AP1AR, RPL23AP7, TMEM267, DTWD1, GRWD1, ZNF236, ZFP69B, STAG1, PYGO1, GABRG2, CKAP4, RFPL1S, ZFX, ADGRA3, TENM1, CPLANE1, CEP290, MAP4K3, MXRA8, RCOR3, BRIX1, NXN, SH3GL2,
CCNT2, THNSL1, NIN, HES1, C9orf40, GUF1, CDH18, ZNF804A, SMC5, MAGEB1, MAGEA4, CCDC92, ACTR3B, EIF2B1, SLC30A10, SNX16, MGAM, METTL22, TRPC4, BACE2, SEPHS1, CRIP1, RBL1, BTBD8, POLR3F,
S100A12, TMED7, WDR3, ACP3, ZNF692, CSTA, RANBP1, NRAS, ZNF280D, MATN3, ABCA11P, UGGT2, TRMT13, RPS4X, FUT9, TLE2, QTMAN, CACNA1G, HDAC2, PHF14, KRTAP1-1, KLF3-AS1, METTL9, FERMT2, OPRK1,
BLTP3B, IL17A, ZNF202, APOBEC3B, GTPBP4, MAL, RASA1, ADAM22, PPP3CA, NOC3L, YRDC, AIRIM, UBXN2B, MAGEA12, HDDC2, HMGN2, SH3TC1, MAP2K4, MAN1A2, ERCC8, CUX2, TPTE, STAM2, DIMT1, MEPE,
FZD3, RAN, TIMM8A, PHOX2A, SLC12A5, ACTR2, TSPYL4, EXOG, AIMP1, KIN, MAK16, FUBP3, FABP5, GLIPR1, MAPK6, LIN7A, MLH3, ADSL, RRP12, AMD1, ROR1, ACTR3, KDELR3, TASP1, ZFP37,
IBTK, DCTD, SV2B, MAGEA3, NUP160, MORF4L1, MAP4K5, THPO, NUDT4, RAB7A, CHRD, WDHD1, COQ2, CIAO1, LIN7C, ENTR1, CDH10, TMEM268, BMPR1B, SEPTIN7, GRSF1, CSGALNACT1, SRF, RAG2, ATF2,
SLC25A16, TTC33, TAGLN, PAX9, SUV39H2, ATRAID, RASAL2, MOK, PLA2G5, NACA2, CNBP, B3GALNT1, SVIL, YME1L1, MINDY3, IMPACT, CMC2, NCOA1, GCFC2, MED27, NT5C2, PTPN11, PTGES3, IPO5, PGGHG,
GIN1, MBTPS1, MAGI2, APC, TRA2B, DENND1A, PRRX2, PARN, FAM149B1, MYL12B, SSX1, DLEU1, SENP7, CPVL, PLOD2, PEX19, NHLRC2, PPM1E, ZNF287, KYNU, KCMF1, PLBD1, KCTD15, UTP18, ADGRL4,
LILRP2, QTRT2, GLT8D1, KAZALD1, LRP1B, MRPS14, CDC7, TBC1D19, ARB2A, DPY19L2P2, MCM6, KRT10, ACOX3, FERRY3, KIF5C, MRPS18C, SLC25A21, APPL1, E2F6, MTMR7, GLRX2, EIPR1, DHX15, INTS12, CENPN,
HPS4, SOAT1, ZNF248, PPAT, FZD1, EIF3L, CBLL1, NDUFA5, DUS4L, ZBTB10, CLIC3, HIF1A, SLC14A1, ZSCAN12, EGFL7, BYSL, UBE2D1, PKP1, UBE2K, TMEM127, MAGEA1, VCX2, MAGOHB, MAGEC2, PTGES,
EN1, HAS1, ROCK2, HMG20A, URB1, GNL3, MRPL36, SRRD, OMD, KL, PIGH, ZNF711, PRKD1, DMXL1, SEPTIN10, PDX1, EYA2, STK32B, CA10, DDX47, SEC22A, DEK, GDI2, SCAPER, FZD5,
KIAA0408, E2F5
